Organism: Homo sapiens
Source: Enrichr library LINCS L1000 Chem Pert
Set type: genes differentially expressed after treatment with a drug or compound
Resource: https://clue.io/

Up-regulated or higher (103):
- TCERG1 (transcription elongation regulator 1)
- APOE (apolipoprotein E)
- LDB3 (LIM domain binding 3)
- INPP5D (inositol polyphosphate-5-phosphatase D)
- HDC (histidine decarboxylase)
- CACNG5 (calcium voltage-gated channel auxiliary subunit gamma 5)
- ABCA4 (ATP binding cassette subfamily A member 4)
- EIF5A (eukaryotic translation initiation factor 5A)
- SSTR3 (somatostatin receptor 3)
- KCTD5 (potassium channel tetramerization domain containing 5)
- BLM (BLM RecQ like helicase)
- ERLIN1 (ER lipid raft associated 1)
- HBB (hemoglobin subunit beta)
- GABBR2 (gamma-aminobutyric acid type B receptor subunit 2)
- TLCD3A (TLC domain containing 3A)
- RRS1 (regulator of ribosome synthesis 1)
- SLC14A2 (solute carrier family 14 member 2)
- PRCP (prolylcarboxypeptidase)
- COPZ2 (coat protein complex I subunit zeta 2)
- ATXN1 (ataxin 1)
- JUN (Jun proto-oncogene, AP-1 transcription factor subunit)
- SLC38A6 (solute carrier family 38 member 6)
- ADH5 (alcohol dehydrogenase 5 (class III), chi polypeptide)
- PRX (periaxin)
- LSM14A (LSM14A mRNA processing body assembly factor)
- UBQLN2 (ubiquilin 2)
- SLC3A2 (solute carrier family 3 member 2)
- PTPN21 (protein tyrosine phosphatase non-receptor type 21)
- ERG (ETS transcription factor ERG)
- GULP1 (GULP PTB domain containing engulfment adaptor 1)
- ARIH1 (ariadne RBR E3 ubiquitin protein ligase 1)
- PPP1CC (protein phosphatase 1 catalytic subunit gamma)
- C1orf35 (chromosome 1 open reading frame 35)
- SYK (spleen associated tyrosine kinase)
- ARHGEF3 (Rho guanine nucleotide exchange factor 3)
- ADAMTS7 (ADAM metallopeptidase with thrombospondin type 1 motif 7)
- MNAT1 (MNAT1 component of CDK activating kinase)
- CACNG4 (calcium voltage-gated channel auxiliary subunit gamma 4)
- CNOT8 (CCR4-NOT transcription complex subunit 8)
- GRM5 (glutamate metabotropic receptor 5)
- SLC30A10 (solute carrier family 30 member 10)
- TRIM13 (tripartite motif containing 13)
- LOXL2 (lysyl oxidase like 2)
- NFATC4 (nuclear factor of activated T cells 4)
- RAD51C (RAD51 paralog C)
- PPFIBP2 (PPFIB scaffold protein 2)
- PDE4DIP (phosphodiesterase 4D interacting protein)
- CLDN15 (claudin 15)
- PIGB (phosphatidylinositol glycan anchor biosynthesis class B)
- PSMD9 (proteasome 26S subunit, non-ATPase 9)
- VEGFA (vascular endothelial growth factor A)
- PPP1R14B (protein phosphatase 1 regulatory inhibitor subunit 14B)
- DMP1 (dentin matrix acidic phosphoprotein 1)
- PCM1 (pericentriolar material 1)
- ARHGAP33 (Rho GTPase activating protein 33)
- QKI (QKI, KH domain containing RNA binding)
- B9D2 (B9 domain containing 2)
- RBM15B (RNA binding motif protein 15B)
- BMP10 (bone morphogenetic protein 10)
- PLXDC1 (plexin domain containing 1)
- BIRC5 (baculoviral IAP repeat containing 5)
- CHD8 (chromodomain helicase DNA binding protein 8)
- PROM1 (prominin 1)
- SLC29A1 (solute carrier family 29 member 1 (Augustine blood group))
- AGK (acylglycerol kinase)
- HLF (HLF transcription factor, PAR bZIP family member)
- EI24 (EI24 autophagy associated transmembrane protein)
- HNRNPA3 (heterogeneous nuclear ribonucleoprotein A3)
- PPP6C (protein phosphatase 6 catalytic subunit)
- DMWD (DM1 locus, WD repeat containing)
- EPOR (erythropoietin receptor)
- PTPN22 (protein tyrosine phosphatase non-receptor type 22)
- FAM149B1 (family with sequence similarity 149 member B1)
- PLXNA1 (plexin A1)
- SH3BP5 (SH3 domain binding protein 5)
- EDEM1 (ER degradation enhancing alpha-mannosidase like protein 1)
- CCDC59 (coiled-coil domain containing 59)
- APBA1 (amyloid beta precursor protein binding family A member 1)
- KCNQ2 (potassium voltage-gated channel subfamily Q member 2)
- OGFRL1 (opioid growth factor receptor like 1)
- PPIA (peptidylprolyl isomerase A)
- XPNPEP2 (X-prolyl aminopeptidase 2)
- TAOK2 (TAO kinase 2)
- SLC22A1 (solute carrier family 22 member 1)
- SLC27A3 (solute carrier family 27 member 3)
- CTBP2 (C-terminal binding protein 2)
- AURKA (aurora kinase A)
- PAX8 (paired box 8)
- CDHR1 (cadherin related family member 1)
- CAPN10 (calpain 10)
- CCL25 (C-C motif chemokine ligand 25)
- PTK2B (protein tyrosine kinase 2 beta)
- CAPRIN1 (cell cycle associated protein 1)
- CEP72 (centrosomal protein 72)
- PLSCR2 (phospholipid scramblase 2)
- CYP51A1 (cytochrome P450 family 51 subfamily A member 1)
- SQOR (sulfide quinone oxidoreductase)
- C11orf71 (chromosome 11 open reading frame 71)
- LGI1 (leucine rich glioma inactivated 1)
- SMYD3 (SET and MYND domain containing 3)
- HOMER2 (homer scaffold protein 2)
- ADRA2B (adrenoceptor alpha 2B)
- ADAM11 (ADAM metallopeptidase domain 11)

Down-regulated or lower (91):
- ABHD2 (abhydrolase domain containing 2, acylglycerol lipase)
- ACRV1 (acrosomal vesicle protein 1)
- ADO (2-aminoethanethiol dioxygenase)
- AGL (amylo-alpha-1,6-glucosidase and 4-alpha-glucanotransferase)
- AICDA (activation induced cytidine deaminase)
- ALDH3B1 (aldehyde dehydrogenase 3 family member B1)
- ALDH9A1 (aldehyde dehydrogenase 9 family member A1)
- ALDOA (aldolase, fructose-bisphosphate A)
- AMZ2 (archaelysin family metallopeptidase 2)
- ANGPT1 (angiopoietin 1)
- APBB2 (amyloid beta precursor protein binding family B member 2)
- AREG (amphiregulin)
- ARHGEF2 (Rho/Rac guanine nucleotide exchange factor 2)
- ARRB2 (arrestin beta 2)
- ASAP3 (ArfGAP with SH3 domain, ankyrin repeat and PH domain 3)
- ASGR2 (asialoglycoprotein receptor 2)
- ATP5MG (ATP synthase membrane subunit g)
- ATRX (ATRX chromatin remodeler)
- ATXN7L1 (ataxin 7 like 1)
- B3GALT1 (beta-1,3-galactosyltransferase 1)
- BGN (biglycan)
- BLOC1S1 (biogenesis of lysosomal organelles complex 1 subunit 1)
- BMERB1 (bMERB domain containing 1)
- BNC2 (basonuclin zinc finger protein 2)
- CABIN1 (calcineurin binding protein 1)
- CACNB1 (calcium voltage-gated channel auxiliary subunit beta 1)
- CACYBP (calcyclin binding protein)
- CALM1 (calmodulin 1)
- CALR (calreticulin)
- CASP7 (caspase 7)
- CDC25A (cell division cycle 25A)
- CDKN2D (cyclin dependent kinase inhibitor 2D)
- CDT1 (chromatin licensing and DNA replication factor 1)
- CEP135 (centrosomal protein 135)
- CGREF1 (cell growth regulator with EF-hand domain 1)
- CHEK2 (checkpoint kinase 2)
- CHRNB1 (cholinergic receptor nicotinic beta 1 subunit)
- CHST3 (carbohydrate sulfotransferase 3)
- CLEC1B (C-type lectin domain family 1 member B)
- COX5A (cytochrome c oxidase subunit 5A)
- CPNE6 (copine 6)
- CRB1 (crumbs cell polarity complex component 1)
- CRK (CRK proto-oncogene, adaptor protein)
- CRYBB1 (crystallin beta B1)
- CTNNA1 (catenin alpha 1)
- CTRB2 (chymotrypsinogen B2)
- DIPK2B (divergent protein kinase domain 2B)
- DLK2 (delta like non-canonical Notch ligand 2)
- DNAJB1 (DnaJ heat shock protein family (Hsp40) member B1)
- DNPH1 (2'-deoxynucleoside 5'-phosphate N-hydrolase 1)
- DRD1 (dopamine receptor D1)
- DUSP22 (dual specificity phosphatase 22)
- EED (embryonic ectoderm development)
- ELP5 (elongator acetyltransferase complex subunit 5)
- EML3 (EMAP like 3)
- EPB41L1 (erythrocyte membrane protein band 4.1 like 1)
- ETF1 (eukaryotic translation termination factor 1)
- EZR (ezrin)
- FAHD2A (fumarylacetoacetate hydrolase domain containing 2A)
- FEV (FEV transcription factor, ETS family member)
- FLAD1 (flavin adenine dinucleotide synthetase 1)
- FZD7 (frizzled class receptor 7)
- GAL (galanin and GMAP prepropeptide)
- GOLGA2 (golgin A2)
- GTF3A (general transcription factor IIIA)
- HESX1 (HESX homeobox 1)
- HNRNPH2 (heterogeneous nuclear ribonucleoprotein H2)
- HUS1 (HUS1 checkpoint clamp component)
- IL16 (interleukin 16)
- KERA (keratocan)
- LOC100287483
- LPAR2 (lysophosphatidic acid receptor 2)
- MCOLN1 (mucolipin TRP cation channel 1)
- MELK (maternal embryonic leucine zipper kinase)
- MYCBP (MYC binding protein)
- MYO1F (myosin IF)
- NFIB (nuclear factor I B)
- PLPP1 (phospholipid phosphatase 1)
- POP4 (POP4 ribonuclease P/MRP subunit)
- PRL (prolactin)
- PTMA (prothymosin alpha)
- RAE1 (ribonucleic acid export 1)
- RFX5 (regulatory factor X5)
- RGS10 (regulator of G protein signaling 10)
- RNMT (RNA guanine-7 methyltransferase)
- RPL39L (ribosomal protein L39 like)
- TMEM258 (transmembrane protein 258)
- TWF2 (twinfilin actin binding protein 2)
- VAMP3 (vesicle associated membrane protein 3)
- VCL (vinculin)
- WSB1 (WD repeat and SOCS box containing 1)

Gene list: CPC006 COV644 6H-curcubitacin i-10.0
